# CPC013 SKB 24H-BRD-K68202742 (trichostatin a)-10.0

Organism: Homo sapiens
Source: Enrichr library LINCS L1000 Chem Pert
Set type: genes differentially expressed after treatment with a drug or compound
Resource: https://clue.io/

Up-regulated or higher (172):
ABCD1, ACAT2, ACOT9, ADAM3A, ADD3, AGFG1, AHCYL2, AKAP10, AKAP13, AKAP9, AKR7A2, ALMS1, AMBN, AMZ2, ANXA11, ANXA7, AP1S1, APBB2, APMAP, APOA1, ARHGAP28, ARHGAP6, ARID1A, ARL4C, ARNT,
ARPP19, ASS1, ATP6V0A2, AURKA, BABAM2, BAHD1, BAX, BEST2, BHMT2, C14orf93, C1QA, C1QB, C6orf62, C9ORF38, CA12, CA5BP1, CA9, CACNA1D, CALM1, CANT1, CAPN6, CAPRIN2, CARMIL1, CBFB, CCDC177,
CCL18, CCNC, CCND2, CCR1, CD1B, CDC14B, CDK1, CDK10, CDKN2A, CDO1, CENPN, CEP104, CLCA2, CLEC16A, CLSTN1, CMPK1, CNOT4, COL18A1, COL1A1, CPNE3, CRYGC, CTNNA1, DAG1, DCTN5, DDO,
DDX52, DHRS12, DKK3, DMTN, DNPH1, DPP4, DPY19L2P2, DYNLL1, ECEL1, ELAVL4, ELK1, ENPP1, EPB41L1, EPS8L1, ERBB2, ERBB3, FAM117A, FGF12, FLT1, FOXK2, FRMD4B, GGNBP2, GHR, GNAI3, GNAS,
GOLGA1, GOLGB1, GP9, GPRASP3, GRK5, GRTP1, GTF2E2, GUCY1B2, H2AX, H2BC21, HAB1, HLA-DRA, HMGXB4, HNRNPL, HOXD3, HPRT1, HSPH1, IGHM, IL6ST, INPP1, IQGAP1, ITCH, KCNK10, KCTD14, KIT,
KNOP1, KPNB1, KRIT1, L1CAM, LAMA3, MAP3K4, MELK, MIF, MINDY1, NFKB2, NIBAN1, NOL3, NOTCH1, NT5DC2, NUDCD3, PAICS, PIK3R3, PIN1P1, PLEKHM1, PLXND1, PNP, PPP1R3D, PTK2, PTK2B, RETREG2,
RIPOR1, SEPTIN6, SIRAL2, SLC35B1, SLC35F6, SPAG7, SRCAP, ST6GALNAC2, STAMBP, STUM, TENT4A, TJP1, TMEM230, TMEM259, TMEM97, TNFRSF4, TOR1A, TRIM2, WASHC3, WIPI1, ZNF586, ZNF91

Down-regulated or lower (173):
AAMDC, AARSD1, AASDHPPT, ABI2, ACAA2, ACTR2, ACVR1, ADCY2, ADD3, ADSL, AGAP2, AHR, AIMP2, AKAP13, AKR1A1, AKT3, ALG12, ALMS1, ALX3, APOBEC3G, ARHGAP33, ARL3, ASGR1, ATG4A, ATMIN,
ATP8A1, ATP8B2, ATRAID, ATXN3, BAZ2A, BCR, BHLHE40, BICD2, BLCAP, BPHL, BTBD3, BTNL2, C1orf56, C1QBP, CA4, CACYBP, CAD, CAMK2G, CBL, CCDC81, CD24, CDC14A, CDC25B, CDC27, CDC45,
CDH6, CDHR1, CFLAR, CLCA1, CLDN8, CLN3, COCH, COIL, COPS2, COPZ1, CRTC1, CRYZ, CTSE, CYP2A7P1, CYTH1, DENR, DGCR6L, DICER1, DNAJC6, DPP3, DRD2, EIF3M, EIF4G1, EPRS1, EPS8L3,
FAM131B, FBXO28, FERRY3, FRMPD4, GAPDH, GNAT1, GRM1, GRM4, HAX1, HBB, HDAC6, HEMK1, HHEX, HINT1, HLA-DMA, HSD17B11, HSPA13, HUS1, ICAM2, ID3, IFNA14, IGFALS, IKBKB, IL1A, IL22RA1,
ILK, IMPDH1, IQGAP1, ISG20, JPT2, KBTBD2, KDM4A, KIR2DL2, KLK2, KNL1, KRT10, KRT4, LILRB2, LINC01565, LSM5, MAGOHB, MEAK7, MFNG, MMP2, MVB12B, NAV2, NCKAP1, NOSIP, NPHS1, NPHS2,
NR2F6, NTRK2, NUCB2, NUP133, NUP98, PDE4DIP, PHC1, PLK1, POLR1HASP, PPFIBP2, PPIA, PTGDR, PTGER3, RAB31, RECK, RFC2, SH3BP5, SHB, SLC19A4P, SLF2, ST8SIA2, STAT3, TAPBPL, TAX1BP1, TCF3,
TESK1, TM9SF1, TOMM34, TOP2A, UBE2J1, VAMP2, VCL, WSB1, ZNF132, ZNF79, ZNF821, ZNF839, ZNF84, ZNF93, ZNHIT1, ZNHIT2, ZNHIT3, ZNHIT6, ZNRF4, ZP2, ZPBP, ZRSR2, ZSCAN12
